GATA6 KO MOUSE GSE47049 CREEDSID GENE 2225 DOWN
Mus musculus (genes given as human orthologs), ChEA3 benchmark signatures

Content: genes that go down after a single transcription factor is knocked out, knocked down or overexpressed (GEO study)

Genes (233):
ADAM8, ADGRE1, ADGRE4P, ALOX15, ALOX5AP, ANK1, APOBR, APOC1, APOC2, APOE, ARRB2, ARSA, ASPA, ATP10D, BSG, C4B, CALD1, CAV1, CAV2, CCDC12, CCND1, CD24, CD300LD, CD5L, CD68,
CD81, CD9, CD93, CFP, CKB, CLEC4E, CMAS, COTL1, CRLF2, CRTAP, CSF3R, CST3, CTSE, CTSS, CXCL13, CYBB, CYRIB, CYTIP, DAPP1, DDOST, DENND4A, DERL1, DNAJB9, ECM1, EEF1B2,
EEF1G, EGR1, EIF3I, EIF4A2, EMILIN1, EMILIN2, ERO1A, EVI5, F5, FABP4, FABP5, FAU, FGFR1, FLNB, FN1, FOS, FSCN1, FUCA1, FXYD5, FZD1, GARNL3, GAS5, GBP3, GGH, GLB1,
H2AZ1, HEXA, HGSNAT, HMGN1, HP, ICAM2, ID2, IER2, IFI27, IGF1, IL5, IRF2, ITGA6, ITGB1, ITGB2, ITM2C, KHK, KLHL6, KXD1, LAMTOR4, LAPTM5, LGMN, LPCAT2, LPL, LRG1,
LTBP1, MAN2A1, MAN2B1, MCEMP1, MFGE8, MGST1, MPEG1, MYADM, NDUFA1, NDUFA3, NDUFA6, NDUFB11, NEAT1, NIBAN2, NPM1, NT5E, NUCB1, NUCB2, P4HB, PDCD4, PDE3B, PEBP1, PLA2G7, PLEK, PLOD3,
PLXDC2, PPIB, PRG4, PROS1, PTGER4, PTGIS, PTGS1, PTPRE, RABAC1, RACK1, RGS10, RGS18, RGS2, RNF144B, RPL10A, RPL11, RPL12, RPL13, RPL13A, RPL14, RPL15, RPL17, RPL18, RPL18A, RPL21,
RPL22, RPL23, RPL23A, RPL26, RPL27, RPL27A, RPL28, RPL3, RPL32, RPL34, RPL35, RPL35A, RPL36, RPL36A, RPL37A, RPL38, RPL4, RPL41, RPL5, RPL6, RPL7, RPL7A, RPL8, RPL9, RPLP0,
RPLP2, RPN2, RPRM, RPS10, RPS12, RPS14, RPS15, RPS15A, RPS17, RPS18, RPS19, RPS2, RPS21, RPS23, RPS24, RPS25, RPS26, RPS27A, RPS28, RPS3, RPS5, RPS7, RPS8, RPS9, RPSA,
SDF2L1, SDF4, SELP, SELPLG, SERPINB2, SLC61A1, SLPI, SNRPE, SNRPG, SOCS3, SRGN, SSH2, SSR4, ST3GAL5, STK10, TAGLN2, TALDO1, TENT5A, TGFB2, THBS1, TIMD4, TMEM176B, TNFAIP8, TOX2, TSPAN13,
TYROBP, UQCRH, VKORC1, VSIG4, WNT2, XBP1, ZFP36, ZFP36L1
